Organism: Homo sapiens
Source: Harmonizome dataset GEO Signatures of Differentially Expressed Genes for Viral Infections
Set type: virus perturbation
Association: gene-virus associations by differential expression of gene following viral infection
Measurement: gene expression by microarray

Increased expression (300):
INPP5B, AGTR1, RELCH, APOH, PPP1R15A, NRIP1, CDC42EP1, REST, RPL7A, DDAH1, GRTP1, FRA10AC1, LHX1, SLCO2A1, BCL2A1, LRR1, GNAQ, ERBB2, HOXC10, TBK1, ADGRB3, ZNF263, ZNF322, CDC23, MRRF,
SIX4, TMOD2, ABCB10, IL17RC, NOL8, CRHR1, BTBD2, NPY6RP, SRP14, JAM3, TTN, RNF168, PIKFYVE, TMEM35A, POLR3A, PUF60, HOMER1, ARMC8, TMED10, LRBA, ADRB1, PPP1R2, HOXA10, BRWD1, TSC22D4,
SPRED2, ATAD2B, ERMP1, TTC34, MRFAP1, SULT1C2, ZMYM2, GRIPAP1, ARCN1, RINT1, SLC12A1, HECTD2, ME3, VAMP4, ZC3HAV1, KPNB1, SPACA4, MTMR10, ITGA8, CBLB, RDH12, PHYH, ATXN1, PAX4, CMBL,
DENND4B, EPHA2, HTR4, DENND2B, ZBTB44, COL4A1, OSTC, PAX7, TMEM121, MTCH1, C19orf53, FLI1, SLC40A1, SPECC1, GCC1, ESRRG, ERCC2, TFAP2C, MRPL2, PCNA, CHST15, DYNLT3, MACROD2, PATJ, SNAP91,
WDR41, ODR4, ZFP37, BMS1, ETV5, EIF1AX, KCNMB1, YIPF3, PCDHB1, CWH43, CLSTN1, VTA1, RABIF, PAIP1, CPXCR1, OXR1, KRTAP1-1, CDH1, TUBE1, LSG1, CFAP68, LRRN2, OR10H2, TPRKB, ADPGK,
HOXA11, NAPB, ALS2, DPH3, SPEN, PPP2R3C, ZNF512, KCNT2, SLC6A6, EPHA1, CIB1, CTSC, RFX3, SV2B, BLOC1S5, FAIM2, RNF141, SRL, EGF, MAN1A2, CIMIP2C, GBP1, STRN3, GARIN1B, HSDL2,
NFX1, CEACAM19, REL, KHDC4, OAS3, TMEM141, MAL, ARHGAP28, GPR17, PRKAA2, RBM18, SPCS3, NCAPG, MTOR, PCCB, FMNL1, PTPN4, AASDHPPT, CARD6, ADARB1, STUM, IQGAP2, UBE2E3, ANAPC2, ITPR2,
WDR48, UNC5CL, SCG3, PLAGL1, TSPAN32, BLTP2, SLC16A2, BHMT, H2AC12, KLHL35, TANC1, COMMD5, APCS, LPAR1, POR, AK3, LINC03124, METAP2, ELP3, TMEM127, RNF170, ZNRF4, MAPK1IP1L, RCL1, TEX261,
RAD50, RNF41, XRCC1, CYP21A2, BTBD7, ANXA10, INTS9, CIZ1, CDKN1A, MACIR, TBC1D8, NFKB1, GPR12, MAP4K5, ATP5MJ, PRPS1, IL18, CLEC16A, FANCL, CNTNAP4, TEC, ACSM3, RUNX3, PDYN, HOXD1,
NPDC1, RTEL1, GPN3, HP1BP3, ECSCR, MAPK3, THEM4, VAV3, DDX1, LOC100287166, ATPSCKMT, CDHR2, CRABP2, ADCK5, LIN7B, KLRC1, IRS1, FCN1, TRIM10, UACA, RTL8B, CCDC88A, SIAE, SYNGR3, ZNF598,
PORCN, SDC1, MIF, GPR68, SLC1A2, COQ10B, SFR1, CLPB, GOLGA7, TBC1D10C, ITGA5, PABPN1, ZNF445, ADCY6, ARFRP1, SORT1, BCAT1, MS4A6A, ASPSCR1, EHD2, EDF1, SIRT5, MTRFR, EMC1, SPATA24,
OR7G3, RAET1E, ZNF706, KRAS, BCL2L2, HOXA1, HLTF, MIER1, DGKD, DMWD, KLRD1, EXOSC8, MOSPD3, DHCR24, BMP7, NDUFAF6, UXT, SLF1, NCAPH2, EVI5, HCN3, HK1, PODN, HTATIP2, PEX11B

Decreased expression (300):
TEX56P, H4C4, HOXD4, CDON, MAN2A2, OR3A3, COG5, NRM, LOC285628, ACOT12, SMAD9, ZNF839, STX18, MESP1, ALDH1L2, FBXW5, PRKN, PTPRQ, PPP1R7, CHCHD5, ZNF621, HSPA8, TFB1M, RBSN, NDUFA1,
DNAJC10, SPEF1, PPM1F, PLAU, KLF13, HOXB2, ZNF90, TMED7, CAP1, NPPB, STAG2, EXD2, CCL7, RAD52, TLR10, ITM2C, NLRX1, PSMA8, TSG101, MBD6, RPL3, TRIM56, TAF7L, SULT1C4, OOEP,
PITRM1, ISL2, FAM53B, PRKDC, MDH2, ZSWIM5, ISG15, PFKL, MKX, NLN, POLR1HASP, PIGL, CSNK1G1, ETV1, NLRP7, FAH, DYNC2LI1, SNX13, MIR23AHG, PAQR6, C4A, PATL2, MAD2L1, URGCP, RARRES2,
DYRK1B, ACAP3, TRIM66, UBXN11, PI4K2B, TBC1D22A, METTL21A, TRDN, BPIFC, RAB21, ETFA, PTPRM, ZAP70, ZFAND1, GOT1, RXRG, ZIC1, BSCL2, ADGRL4, MAP1LC3C, TRIM11, PTMA, STK32A, KATNA1, TOM1L1,
GPX2, PUS10, HRAS, MGAT5B, DCLK1, USF1, TMEM81, RABGAP1, GFRA1, H2BC14, CDH22, GOPC, RNF38, MUC6, ZHX1, BCL2L14, NGEF, SETBP1, BRME1, UBE2R2, GRPEL2, TNIP1, CBR1, NEUROD2, MAPK13,
TJP3, GZMK, CALR, PPP1R3D, CHST2, PYGM, ATXN3, C14orf132, ENO4, MGC27345, KRIT1, ICA1L, WWC2-AS2, COPB2, ZNF768, CDH24, LCE1A, WNK1, ASPA, FUT1, IL2, LRFN5, POU2F1, PSMC3IP, CPNE6,
MAN2B1, CCNT2, AKAP3, C1orf52, PCK2, DOCK6, YIPF2, MPPED1, ZNF354B, PHLDB1, MIR4453HG, KBTBD11, SNAP25, PLA1A, SPDEF, KLK7, COQ6, TAF1, WDR20, FHL2, SIX5, MRPL41, LIN7A, APOC3, IL10RA,
CCDC120, RASGEF1B, RDH8, ANGPTL1, PDHX, TRIM3, EPHX1, BEND7, TMEM9, ADAMTSL4, RGL2, GINS2, EXOC6, AGAP3, HDDC2, HSF4, PIAS3, PFKFB1, ARHGAP24, SSBP1, IKZF3, CYP4B1, LOC643201, ANKRD16, FHOD3,
ENTPD6, ST14, NTSR2, ASAP2, NPY, KIF2B, CLASP2, RAB3GAP1, ATAD1, RNASE6, ZNF585A, PDE4C, HTRA1, STOML1, RYR3, ICAM1, RAB35, SIDT2, VIL1, NDUFB4, STX16, TMEM59L, ENG, PPP3R1, HCFC1R1,
AEBP2, TAAR5, CD3G, RDH14, EPPIN, PLXNB1, ANAPC5, SLC25A4, TMEM270, KBTBD6, ZNF526, MTBP, KLF5, CD34, LOC646708, NEO1, OXGR1, GPX5, MT1A, DRG1, BANF1, HSPB3, TBCK, OAZ1, CSNK1G3,
ACSF3, SCLY, TTC31, RPLP1, SCN1B, SIX6, PDE8A, BBS10, CSPP1, SLC12A4, IL9R, NFXL1, SESN2, CLDN11, NUP188, SGSH, SLC49A3, NCMAP, CCL23, VIM, SLC71A2, UBE2O, AZGP1, AGL, IFT56,
UROD, FLJ12120, DCAF4, TECTA, HES6, SOS1, SENP6, OR4C6, TMEM161B, RERGL, MTX1, SYNJ2BP, NUDT4, SMG7-AS1, TFAM, KAT8, PRR14, HERC4, GNPTAB, TEX101, NR2C1, SFXN4, IAPP, SCARA3, ANAPC7

Gene list: SARS-CoV MA15_Day4-PFU-10^2_None_GSE33266
Study: GSE33266
Link: http://www.ncbi.nlm.nih.gov/geo/query/acc.cgi?acc=GSE33266
